Gene set: CPC012 ASC 24H-BRD-K36767861-10.0
Species: Homo sapiens
Database: Enrichr library LINCS L1000 Chem Pert
Set type: genes differentially expressed after treatment with a drug or compound
Resource: https://clue.io/

Up-regulated or higher (27):
GDI2, ACHE, TNFAIP8, PPP2R5B, CSNK1A1, BICD1, CNDP2, ACTL7A, ARHGAP35, PTPN6, DYNC1LI2, CEP57, DSN1, GATA3, UTP25, CDK10, ULK2, CLIP1, ECEL1, TPI1, NRXN3, CLINT1, HHLA1, ADRA1A, IFRD1,
ADAP1, PLK1

Down-regulated or lower (31):
- LYN (LYN proto-oncogene, Src family tyrosine kinase)
- ARMH3 (armadillo like helical domain containing 3)
- ITCH (itchy E3 ubiquitin protein ligase)
- AOX1 (aldehyde oxidase 1)
- PAK4 (p21 (RAC1) activated kinase 4)
- ATXN1 (ataxin 1)
- BTBD2 (BTB domain containing 2)
- MAPK9 (mitogen-activated protein kinase 9)
- CD33 (CD33 molecule)
- METRN (meteorin, glial cell differentiation regulator)
- GJB3 (gap junction protein beta 3)
- TRIM13 (tripartite motif containing 13)
- RAI14 (retinoic acid induced 14)
- ENPP1 (ectonucleotide pyrophosphatase/phosphodiesterase 1)
- GOLGB1 (golgin B1)
- APMAP (adipocyte plasma membrane associated protein)
- GNA11 (G protein subunit alpha 11)
- CDK19 (cyclin dependent kinase 19)
- TMEM230 (transmembrane protein 230)
- C6orf62 (chromosome 6 open reading frame 62)
- OPLAH (5-oxoprolinase, ATP-hydrolysing)
- CDC14B (cell division cycle 14B)
- IL1R1 (interleukin 1 receptor type 1)
- GTF2A2 (general transcription factor IIA subunit 2)
- NALF2 (NALCN channel auxiliary factor 2)
- CENPE (centromere protein E)
- ZNF821 (zinc finger protein 821)
- H2AC11 (H2A clustered histone 11)
- HLA-DRA (major histocompatibility complex, class II, DR alpha)
- CXCL9 (C-X-C motif chemokine ligand 9)
- IFI44L (interferon induced protein 44 like)
